Set: BRD-K88198340_2-(6,6-dimethoxy-3-oxocyclohexa-1,4-dienylcarbamoyl)phenyl acetate GNFk-3_PC3_24.0_h_10.0_um
Species: Homo sapiens
Database: Harmonizome dataset LINCS L1000 CMAP Signatures of Differentially Expressed Genes for Small Molecules
Set type: small molecule perturbation
Association: gene-small molecule associations by differential expression of gene following small molecule perturbation
Measurement: gene expression by L1000 assay

Increased expression (42):
- 1060P11.3
- AKR1B10 (aldo-keto reductase family 1 member B10)
- AKR1C1 (aldo-keto reductase family 1 member C1)
- AKR1C2 (aldo-keto reductase family 1 member C2)
- APOA2 (apolipoprotein A2)
- BAMBI (BMP and activin membrane bound inhibitor)
- BMP7 (bone morphogenetic protein 7)
- BPHL (biphenyl hydrolase like)
- CEMIP (cell migration inducing hyaluronidase 1)
- DDAH1 (dimethylarginine dimethylaminohydrolase 1)
- DKK4 (dickkopf Wnt signaling pathway inhibitor 4)
- DSP (desmoplakin)
- FOLR1 (folate receptor alpha)
- FTH1 (ferritin heavy chain 1)
- GDF15 (growth differentiation factor 15)
- GPX2 (glutathione peroxidase 2)
- HMOX1 (heme oxygenase 1)
- HSPA6 (heat shock protein family A (Hsp70) member 6)
- IL1R2 (interleukin 1 receptor type 2)
- LBP (lipopolysaccharide binding protein)
- LGALS4 (galectin 4)
- MICALL1 (MICAL like 1)
- NQO2 (N-ribosyldihydronicotinamide:quinone dehydrogenase 2)
- PLIN2 (perilipin 2)
- PMAIP1 (phorbol-12-myristate-13-acetate-induced protein 1)
- RAMP1 (receptor activity modifying protein 1)
- S100P (S100 calcium binding protein P)
- SERTAD2 (SERTA domain containing 2)
- SLC16A3 (solute carrier family 16 member 3)
- SLC7A1 (solute carrier family 7 member 1)
- SLC7A11 (solute carrier family 7 member 11)
- SPHK1 (sphingosine kinase 1)
- SPINK1 (serine peptidase inhibitor Kazal type 1)
- SPRR3 (small proline rich protein 3)
- SQSTM1 (sequestosome 1)
- TES (testin LIM domain protein)
- TKT (transketolase)
- TUBB2A (tubulin beta 2A class IIa)
- TXNRD1 (thioredoxin reductase 1)
- UCHL1 (ubiquitin C-terminal hydrolase L1)
- UGDH (UDP-glucose 6-dehydrogenase)
- ZFP36L2 (ZFP36 like 2 zinc finger CCCH-type)

Decreased expression (84):
ADAMTS1, ADIPOQ, ADIRF, ADRB2, AHR, AKAP12, ANO1, ARHGAP29, ARHGDIB, ARHGEF3, BCL2A1, C2CD5, C3, CALM3, CAV1, CCL4, CCN1, CD200, CDK1, COL13A1, COL1A2, CSTA, CXCL10, CXCL11, CXCL9,
DCK, DDB2, DLD, DMXL2, DUSP4, FEZ1, G0S2, GNG11, GZMK, HLA-DQA1, HMGA2, HOXB7, HPGD, ICMT, IFI44L, IFIT1, IFITM1, IGFBP2, IL1A, IL1B, KRT7, KRT81, LAMA3, LAMB1, LIPA,
MAGEA3, MAGEA6, MXRA5, NAT1, NELL2, NFKBIA, NIBAN1, NR2F1, NT5E, PBX1, PCLAF, PKIG, PLAAT3, PLIN1, PRKAR2B, PRKCH, RARRES1, RGS2, RPL37A, SEZ6L2, SFRP1, SOX4, SPDEF, STC1, STMN1,
SYT1, TACSTD2, TGFBR3, THBS1, TNFAIP3, TOP2A, TYMS, WFDC2, ZBED2
